# LJP005 MCF10A 24H-PD-184352-10

Organism: Homo sapiens
Source: Enrichr library LINCS L1000 Chem Pert
Set type: genes differentially expressed after treatment with a drug or compound
Resource: https://clue.io/

Up-regulated or higher (173):
ABHD4, ABLIM1, ACKR3, ADIRF, AHNAK, AKR1C1, AKR1C2, ANXA4, AOPEP, APOD, ARL6IP5, ASPN, ASS1, ATF3, ATP2B4, BBS1, BCL6, BIRC3, BST2, BTG1, C1R, C1RL, C1S, C3, CAPN1,
CARMIL1, CAVIN2, CBLB, CDH1, CDKN1C, CFB, CFD, CFLAR, CLDN7, CLU, CMAHP, COL1A1, CRABP2, CRYAB, CSTA, CXCR4, CYP4B1, DCN, DDR1, DLG5, DNAJB2, DNAJC15, DSP, DSTN, DUSP1,
EFEMP1, EFNA1, ELF3, ERBB2, FBLN1, FGF9, FILIP1L, FXYD3, GAA, GABARAPL1, GABRP, GATA3, GLUL, GM2A, GOLGA8H, GPNMB, GSDMB, GSN, H2AC6, H2BC12, H2BC5, HERC6, HLA-E, HPGD, HSPB8,
ID1, IDS, IFI27, IFI6, IFIT1, IFITM1, IGFBP3, IRF6, ISG15, JAM2, KLHL24, KRT13, KRT18, KRT19, KRT4, KRT8, MAOA, MARCHF2, MATN2, MET, METRN, MFAP5, MID1, MME, MMP7,
MUC1, MVP, MXRA5, MYL9, NEAT1, NEBL, NOTCH3, NPEPL1, NUPR1, OPTN, ORAI3, OSR2, PDCD4, PDGFD, PIK3C2B, PLAAT4, PON2, PPL, PSAP, PTPN13, RAB9A, RABAC1, RARRES1, RARRES2, RASSF2,
RCN1, RETREG1, RPL31, RSRP1, S100A4, S100A8, SAT1, SCGB1A1, SCPEP1, SEL1L3, SELENBP1, SERPINF1, SH3YL1, SLC15A2, SLC1A1, SLC7A7, SOD2, SOX4, SPINK1, SPINT1, SPON2, STS, SULF1, SULT1A1, SYBU,
SYNE2, TACSTD2, TAGLN, TCEAL4, TMT1A, TNNC1, TNXB, TP53I3, TP53TG1, TPD52L1, TPM1, TRIM16, TRIM22, TRIM29, TSC22D3, TXNIP, VAMP8, VWF, WBP1L, WDR45, WFDC2, YPEL5, ZBTB16

Down-regulated or lower (152):
EPB41L2, ASPM, PRIM1, CCNF, NT5E, TRIP13, ECT2, RFC3, SRM, YKT6, TIPIN, AURKB, SPRY2, KIF15, KIF11, MCM2, RAD51AP1, EGR1, POLE2, HJURP, CCNB2, APOBEC3B, EIF4EBP1, GINS2, CTNNAL1,
ACTN1, UPP1, PHLDA1, FBXO5, CDC25A, NCAPG, ATAD2, ETV1, TMEM97, RACGAP1, MCM10, ZWINT, CDCA4, LIF, USP1, RANBP1, RFC4, BIRC5, PRC1, H4C3, SPDL1, ETV5, STMN1, CDKN2C, BUB1,
MSH6, SHCBP1, PCLAF, NETO2, GAL, ASF1B, ANP32E, FOSL1, DUSP4, EZH2, CA2, MYBL2, ARG1, LIG1, ESPL1, DLGAP5, EXO1, GTSE1, MCM6, FANCG, POLR3K, AURKA, CENPN, SPRY4, LBR,
CSE1L, MCM4, ELANE, CENPU, CDKN3, TMEM158, VRK1, HMGA1, TPX2, NAV3, RRM2, PHLDA2, CEP55, PARP2, KIF18B, KIF20A, RFC2, HMGA2, SPC25, DUSP6, UBE2C, HHEX, CDC6, SLC20A1, MCM7,
MCM5, CDK1, SOX9, TIMELESS, ILF2, CCND1, EGR3, IER3, CCNA2, TNC, BRCA1, FEN1, NOP56, NEIL3, SCGB2A2, KIF14, SH2B3, CENPA, TACC3, DNAJA3, IFRD2, DTL, DBF4, PBK, CDC20,
SHB, NDC80, SERPINE2, MAD2L1, BCHE, HMGB2, STEAP1, CDCA3, LMNB1, FOXM1, DHFR, NRGN, TYMS, GINS1, TOP2A, TDO2, SUV39H1, MELK, PSAT1, PLK1, MCM3, CKS1B, TTK, MSH2, SMC4,
PCNA, NEK2
